K562 DANUSERTIB 10UM 24H
Homo sapiens, Enrichr library Sciplex Drug Perturbation Signatures 2025

Set type: genes differentially expressed after treatment with a drug or compound
Resource: https://jaspar.elixir.no/

Up-regulated or higher (498):
ABCA8, ABCB10, ABCC5, ABHD3, ABHD5, ABO, ACAP2, ACYP2, ADAMTS6, ADD2, AFF4, AGPAT4, AIDA, AKIRIN1, ALAS2, ANAPC16, ANK1, ANKIB1, ANO10, AOPEP, APLF, APOLD1, APPBP2, APTX, ARHGAP28,
ARID3A, ARK2N, ASAP1, ASH1L, ASH2L, ATF7IP, ATF7IP2, ATM, ATP11A, ATP11B, ATP1B3, ATP6V0A1, ATXN2, ATXN7L1, B3GALNT2, BABAM2, BCAS3, BICD1, BLTP1, BLVRB, BMP2K, BMPR2, BNIP3L, BPTF, BRAF,
BSDC1, BSG, BTBD2, BTF3L4, BTRC, C2CD5, CA8, CADM2, CALN1, CAMKMT, CAPN7, CAPZB, CASTOR2, CBR4, CCDC138, CCDC32, CCND3, CD58, CDC27, CDC42SE2, CDC73, CDK12, CDYL, CFAP20DC, CFAP70,
CHCHD3, CHD6, CHORDC1, CHPT1, CHST11, CLASP1, CLASP2, CLCN3, CLTCL1, CNNM2, CNOT10, COA1, COL25A1, COP1, COX19, CPED1, CPOX, CPQ, CR1L, CREBBP, CRPPA, CRTC1, CSPP1, CTSB, CUL4B,
CUL5, CYP3A5, CYRIB, DCAF6, DCP1A, DCUN1D1, DDB2, DECR1, DENND4A, DENND4C, DEPDC5, DIS3L, DMD, DMXL1, DNAJC6, DOCK7, DPF3, DST, DSTYK, EEF2K, EEIG2, EHMT1, EIF2AK1, ELF2, ELL2,
ELOVL6, ELP2, EMID1, EPB41, EPC1, ERC1, ERC2, ERMAP, ESPN, EVI5, FAM117A, FAM149B1, FAM193B, FAM20B, FAM222B, FAM234A, FASTKD1, FAXDC2, FBXL17, FBXL20, FBXO11, FBXO42, FBXO9, FCHO2, FECH,
FER, FHIT, FLOT1, FLOT2, FLVCR1, FOXO3, FOXP1, FRMD4A, FRYL, FTH1, GALK2, GALNT10, GALNT11, GALNT6, GAPVD1, GLB1, GLYAT, GNGT1, GNPTG, GOLGA4, GPCPD1, GPHN, GYPB, GYPE, HBA1,
HBA2, HBE1, HBG1, HBG2, HBZ, HDAC2, HDAC8, HECTD4, HERC4, HIP1, HIRA, HPS1, HS3ST3A1, IDE, IGFBP5, IGSF1, IKZF1, IL1R1, INPP4A, INVS, IQGAP2, ITFG1, ITSN2, JAK2, JARID2,
JUP, KANSL1, KAT2B, KATNAL1, KCNT2, KDM2A, KDM2B, KDM6A, KEL, KIAA0513, KIAA1328, KIAA1958, KIF20B, KIF5B, KLF3, KLHL20, KLHL22, KRCC1, LGR4, LMO2, LPGAT1, LRRC7, LSM14A, LTBP1, MACO1,
MAN1A1, MAN2A2, MAP2K4, MAP2K5, MAPK1, MAPK14, MAPKAP1, MARCHF8, MARK3, MBD5, MDM2, MED13L, MED4, MFSD11, MFSD2B, MGST3, MICU1, MICU2, MIER1, MIGA1, MINK1, MITF, MLXIP, MOB1B, MORC2,
MPPE1, MYH10, MYL4, MYO18B, MYO9A, N4BP2L2, NAPEPLD, NCBP3, NCOA1, NCOA2, NCOA4, NCOA6, NEBL, NEK1, NEK7, NETO2, NFAT5, NFATC2, NIPAL3, NIPBL, NPL, NPRL3, NR2C2, NSD1, NSD3,
NSMCE2, NT5M, OAT, OPHN1, OSBP2, OSBPL10, OSBPL6, PABPC1, PANK2, PARD3, PCM1, PCMTD1, PCNT, PDE3B, PHC3, PHF21A, PHKB, PICALM, PIGU, PIP4K2A, PIP5K1B, PKN1, PKN2, PLCB1, PLD3,
PLEKHA5, PNPLA8, POU6F2, PPARA, PPIL4, PPM1F, PPM1H, PPP1R12A, PPP1R12B, PPP1R21, PRCP, PRKACB, PRKN, PROC, PRPF40B, PSMF1, PTH2R, R3HDM2, RAB3IP, RAB5A, RABGAP1L, RAPGEF2, RASA2, RB1CC1, RBM20,
RBM39, RBM47, RCL1, RDX, RELN, RERG, RESF1, RETREG3, REV3L, RFX3, RHAG, RHCE, RHD, RHOT1, RNF138, RNF215, RNF216, ROBO2, ROCK2, RPLP1, RPS27, RPS6KA3, RPS6KC1, RREB1, RSRP1,
SAR1A, SCAF4, SCIN, SCLT1, SDCCAG8, SENP1, SENP6, SEPTIN6, SFMBT2, SGMS1, SHLD1, SIK3, SIMC1, SIPA1L1, SIPA1L3, SLC22A23, SLC22A4, SLC25A12, SLC25A21, SLC25A37, SLC25A42, SLC2A1, SLC2A13, SLC30A10, SLC39A8,
SLC39A9, SLC44A5, SLC4A1, SLCO1A2, SNAP29, SNX14, SNX29, SNX6, SORD, SOX6, SPATS2, SPECC1, SPIRE2, SPOP, SPPL2A, SPTA1, SPTB, SPTLC1, SREBF2, SRSF4, SSH2, ST3GAL2, ST3GAL3, ST8SIA6, STAM,
STAT5B, STIM1, STIM2, STK24, STT3B, STX12, STYXL1, SUGP1, TAL1, TANC2, TANGO2, TANK, TAOK3, TBC1D23, TBC1D5, TBCK, TBK1, TCF7L2, TEC, TENM1, TESC, TEX9, TFDP2, TFR2, TLK1,
TMEM131L, TMEM135, TMEM164, TMEM165, TMEM245, TMEM63B, TMOD1, TMT1A, TNIK, TNPO3, TNRC6A, TNRC6B, TOGARAM1, TOM1L2, TOP1, TOP6BL, TRA2A, TRAK2, TRAPPC6B, TRIM33, TRIP12, TSPAN32, TSPAN5, TTBK2, TTC17,
TUSC3, TUT4, TXK, TXNL1, UBE2H, UBR1, UBR3, UBR5, UBTF, URGCP, USP15, USP24, USP32, USP4, VMP1, VPS13B, VPS13C, VPS13D, VPS45, VWDE, WDR59, WIPF3, WNK4, WRN, XPO7,
XRN1, ZBTB20, ZBTB35, ZC3HAV1, ZEB2, ZER1, ZFPM2, ZNF148, ZNF207, ZNF280D, ZNF292, ZNF33B, ZNF429, ZNF430, ZNF431, ZNF586, ZNF609, ZNF627, ZNF652, ZNF655, ZNF765, ZNF846, ZNRF1

Down-regulated or lower (500):
AAK1, ABCA3, ABL2, ACSL3, ACSL4, ACSS2, ACTN4, ADAMTS14, ADAMTS3, ADD3, ADGRV1, AFG2A, AGAP1, AGAP3, AGO3, AHI1, AIG1, AK1, AK2, AKAP9, ALDH1A2, ANGPT1, ANK3, ANKRD11, ANKRD28,
AP3B1, APRT, ARHGAP11B, ARHGAP21, ARHGAP24, ARHGAP6, ARIH1, ARL15, ASPH, ASPM, ATAD2, ATAD5, ATF6, ATP2A2, ATP2A3, BACH2, BAZ1B, BCAT1, BCL2L1, BCOR, BCR, BIRC6, BLM, BRD4, CALR,
CALU, CANX, CAPRIN1, CAPZA1, CARD11, CASS4, CAVIN1, CBFA2T3, CBFB, CCDC57, CCDC88A, CCNY, CCT3, CCT6A, CDCP1, CDK6, CDKAL1, CENPF, CENPP, CERS6, CFAP161, CHD1, CHD4, CHD7, CLIC1,
CLSPN, CLTC, CMIP, CMSS1, CNKSR3, CNTNAP2, COASY, COMMD10, CRKL, CSDE1, CSE1L, CTBP2, CTNNA1, CTPS1, CTSC, CUL1, DAPK1, DARS1, DCAF7, DCUN1D4, DDX56, DENND1A, DIAPH1, DIAPH3, DNAJC1,
DNMT1, DOCK11, DSG2, DTL, DYRK1A, ECPAS, EEA1, EFTUD2, EGFL7, EGLN3, EIF2B3, EIF2S3, EIF3A, EIF3B, EIF3M, EIF4B, EIF4G1, EIF4G3, EIF5B, ELOVL5, EMSY, ENO1, EPS15, ESRRB, ESYT1,
ESYT2, ETV1, ETV6, EVL, EZH2, FAM13A, FAM178B, FAM193A, FARSB, FBXL13, FBXW7, FDFT1, FDPS, FERMT3, FGF13, FKBP5, FLNA, FNBP1, FNDC3A, FNDC3B, FOXK2, FTL, GAB2, GABRG3, GAN,
GAPDH, GART, GATAD1, GATAD2A, GBE1, GDI2, GFM1, GFOD1, GFPT1, GLUL, GMDS, GNAQ, GNB1, GNPDA1, GPATCH2L, GPC5, GRAP2, GRB10, GRIN2D, GSE1, HBS1L, HCFC1, HECTD1, HIPK2, HLCS,
HMBOX1, HMGCS1, HNRNPA1, HNRNPF, HNRNPR, HNRNPU, HNRNPUL1, HSP90AA1, HSP90AB1, HSP90B1, HSPA5, IARS1, IGF2BP3, ILF3, IMMP2L, INO80, IPO7, IPO9, IQGAP1, JAK1, KAT6A, KAZN, KCNQ5, KHDRBS1, KIDINS220,
KIF13A, KIF14, KIF2A, KLHDC10, KNL1, KPNB1, KRT8, LAPTM4B, LAPTM5, LARS1, LATS1, LBR, LDHA, LDLR, LIMS1, LIN28B, LMNB1, LMTK2, LNPEP, LOC112694756, LONP1, LRIF1, LRP12, LRP8, LRPPRC,
LRRC8B, LSG1, LYN, MACF1, MAP4, MAP4K4, MARCHF6, MAST4, MAZ, MBNL1, MBNL2, MCAM, MDN1, MEF2C, MELK, MGA, MGAT5, MKI67, MLLT10, MPZL1, MRTO4, MSH2, MSN, MTCL2, MTDH,
MTF2, MTHFD1L, MTOR, MUSK, MYB, MYCBP2, MYO19, MYO3B, NAA25, NAMPT, NAP1L1, NAP1L4, NASP, NAV1, NCAM2, NCAPG2, NEMP1, NFATC3, NFE2L2, NIBAN1, NMU, NOC2L, NOP58, NPM1, NR2F2,
NR6A1, NSUN4, NT5C2, NUCB1, NUCKS1, NUFIP2, NUP153, NUP205, NUP214, NUP98, OLA1, OSBPL3, P2RX1, P4HA1, P4HB, PA2G4, PARK7, PCED1B, PCMT1, PDE4DIP, PDIA3, PDIA4, PDIA6, PDPK1, PDSS2,
PDZD8, PEX14, PIAS1, PIK3CB, PKM, PLCL1, PLEKHB2, PMEPA1, PNPT1, POFUT4, POLA1, POLR1A, POM121, POTEF, PPIB, PPIL2, PPM1E, PPM1G, PPP1R9B, PPP6R3, PRKAR2A, PRKCA, PRKCB, PRKDC, PRKRIP1,
PRPF40A, PRRC2B, PRRC2C, PSMD1, PSMD14, PSME4, PTGES3, PTP4A2, PTPN7, PTPRJ, PUS7, R3HDM1, RAB11FIP1, RAB31, RABEP1, RABEPK, RAI1, RANBP9, RAP1A, RAP1B, RBL1, RBM15, RBMX, RCOR1, RFWD3,
RHOBTB3, RHOH, RLF, RNGTT, RPL11, RPL15, RPL19, RPL23, RPL23A, RPL35A, RPL7L1, RPLP0, RPLP2, RPS12, RPS19, RPS2, RPS5, RPS6, RPS8, RRAS2, RRP1B, RSF1, RSL1D1, RSRC1, RTN3,
RTN4, RUNX1, SACK1A, SBNO1, SCAF11, SCARB1, SCD, SCFD2, SCG3, SCN9A, SEC11A, SEC24D, SELENOI, SEMA4B, SEPTIN11, SEPTIN9, SESN2, SET, SF3A3, SF3B3, SFPQ, SH2B3, SHLD2, SIN3A, SLAIN2,
SLC16A1, SLC1A5, SLC2A3, SLC35F2, SLC35F5, SLC38A1, SLC39A11, SLC4A2, SLC6A6, SLC6A8, SLC7A1, SMARCC1, SMCHD1, SMYD3, SND1, SON, SORT1, SPRED2, SPTBN1, SQSTM1, SRP72, SRPK1, SRPK2, SRRM1, SRRM2,
SSBP2, SSR1, ST6GAL1, STAT3, STAT5A, STON2, STXBP5, SUPT3H, SYNCRIP, TAC4, TAF3, TAF4B, TBCE, TCF12, TFCP2, TGFB1, TGFBR1, TGFBR3, TIMP1, TNPO1, TNPO2, TOMM20, TOP2A, TPR, TPST2,
TPX2, TRAK1, TRAP1, TRAPPC10, TRIM24, TRIM28, TRIM44, TRIT1, TRPM7, TSC22D2, TTC7B, TTF2, TUBB, TULP4, TXLNG, TXNIP, TYW1, UBA2, UBE2D2, UBE2G2, UBE2L3, UBR4, UGGT2, UNC13D, UQCRH,
URB1, USP3, UVRAG, VARS1, VCL, VIM, VKORC1L1, WARS1, WDR43, WT1, XIAP, XPO1, XPO5, XRCC2, XRCC4, XRCC5, YARS1, YES1, YIF1B, YWHAB, ZFAND3, ZNF146, ZNF398, ZNF800, ZRANB3
